Organism: Homo sapiens
Source: Harmonizome dataset LINCS L1000 CMAP CRISPR Knockout Consensus Signatures
Set type: gene perturbation
Association: gene-gene associations by differential expression of gene A following perturbation of gene B
Measurement: gene expression by L1000 assay

Increased expression (249):
CXCL9, CTNND1, ASPN, USP7, FBLN1, PLS3, FZD5, FASN, NVL, ADGRF5, RXRA, LUM, SMCO4, DEGS1, CTSH, CTSK, CCL19, CALD1, ADAMDEC1, COL5A2, NXN, SH3BP4, PIR, TOP2A, EPB41L4B,
CXCL13, PLXNB2, AGRN, RARRES2, HNMT, PMP22, PIEZO1, COLEC12, PTK2, MMP11, TNS3, AKT1, CCNB1, ALDH3A2, CDH1, CLEC2B, NOTCH3, BCAT2, HSPG2, KIF20A, LPCAT1, NCKAP1, COL5A1, TOX3, LGALS2,
LGR4, MTA1, SLC25A1, TPSAB1, PLXNA1, EFEMP1, SKP2, INHBB, AKR7A2, MMP2, CDC42BPB, IDO1, PPL, JCHAIN, SEPTIN10, LIMCH1, CCNB2, RRM2, CD99, TMEM106C, HLA-DQB2, ELP1, NR2F1, TYMP, PI4KA,
GOLM1, HLA-DPA1, C2CD5, GBP1, IMPA2, JAG1, RPS6KA5, GNAO1, ZWINT, TBC1D9, MXRA5, RERE, STAP2, PRC1, DICER1, CXCL10, TMPRSS4, PCGF2, SIDT2, JAG2, TIMELESS, SMC1A, LRRC15, DMXL2, PEG10,
PLVAP, SCD, CERK, SLC7A8, TMSB15A, RIN2, NUSAP1, MEST, DVL1, RPL10, RAB38, CXCL14, STON1, HIC2, PCLAF, GABRE, SERPING1, CITED2, CENPM, NID1, AMDHD2, SGMS1, CHST2, DGS2, PLXNC1,
TIMP3, ETS2, HCFC1R1, NELL2, FAM13A, TBC1D16, CD55, FLT1, SLC16A5, NTAN1, NFE2L3, COL4A2, MEIS2, TENT4A, RALB, PMEL, SUN1, TTC3, PAFAH1B1, OIP5, TFRC, SPRY1, KCNS3, SEMA3F, SHTN1,
AEBP1, CHN1, MECOM, GPNMB, NCAPD3, FOXM1, RAPSN, GIMAP6, TMC5, TGFB1, CBX1, SMYD2, ITPK1, CTBP2, FEN1, NAXD, LEF1, UCKL1, PPT1, ABCG1, SCO2, TAX1BP3, MCM5, PAXIP1, ANOS1,
H1-2, CD93, FZD2, PHF10, NEDD4L, SOCS1, SLC29A1, PRDX4, ACADVL, DDAH1, NT5DC2, FNBP1L, DEPP1, LSS, ARHGEF12, RNPEP, LOX, KIF23, SLC25A6, PLA2G4A, USP13, CENPF, OSBPL3, ICE1, TNFSF13B,
ZBED1, TTLL12, KDR, MCM2, DPYD, SHROOM2, FOXF2, PACSIN2, ARNT2, CELSR1, GZMA, DROSHA, ECT2, SOX13, NEFH, PCMTD2, ARG2, KLHDC2, MTRR, PCGF3, DPM3, GNG10, EIF4G1, HDHD5, LAMA4,
ESRP2, SEMA4A, MAZ, BIRC7, CDH5, IPO9, CLEC7A, TSC2, CST6, TRMT5, PANK3, PLCB3, ENTPD1, EMP2, UNC13B, HPSE, SAMM50, MAFB, SPTAN1, PTMS, KIAA0930, ANGPTL2, MICALL1, FGFR2

Decreased expression (249):
CXCL8, PROM1, MAP7, UGT2B28, PITX3, CRYAB, TFPI2, KRT23, AREG, MT1X, SCRG1, DLK1, AQP1, AZGP1, F3, CXCL5, SCG5, IFITM1, HBB, GABRP, LTF, GLIPR1, ANXA1, TCN1, ALCAM,
KRT5, KRT15, MT1F, PCDH9, CNOT4, BTF3P11, GPM6B, DHRS2, SCGB2A2, NEBL, OXTR, ARID4A, CDH2, PADI2, RARRES1, S100P, PTHLH, ADD3, CA2, MX1, IFI6, ABCB1, IFI27, TPD52L1, SLC1A1,
TFPI, TSPYL5, PPBP, FAM107A, PENK, CYBA, TNFAIP3, SRPX2, QPCT, ISG20, PTPRD, KCNJ16, TFF1, MMP7, NRCAM, POLR2D, MT1E, SCGB2A1, SERPINA3, DNAJC6, CD59, NTRK2, YPEL5, PHLDA1, PIP,
SRPX, PLSCR1, BAALC, CXCL6, FABP7, PPIF, HBD, MAP1LC3B, PLAUR, GATM, NIBAN1, MT1M, LCN2, KRT19, SERPINE2, AGT, JMJD6, MT1G, HMGCS2, SOX10, FHL1, MFAP3L, CRABP1, TRPS1, LGALS1,
RIPK2, TRIM22, SNCA, CX3CR1, EDN3, DIRAS3, TSPAN5, TLE4, MYBPC1, EFHD1, SERPINB2, FGF1, MT1HL1, CXCL2, EIF5A, SEMA5A, CXCL3, PMP2, AK4, DNAJC12, OAS2, GOLT1B, PEG3, DNAJB1, CLIC4,
UCHL1, TIMP4, KRT7, NPIPB3, SYNM, GFAP, FBLN5, SLC12A2, TATDN2, SLC2A10, CYB5R2, TEX10, COLGALT2, SLC16A4, GRIA2, DTNA, DDX11, TUBB2B, SAT1, PLIN2, IFIT1, WIPI1, ALDH8A1, FOXC1, DLST,
HERC6, ATF3, IER3, IFNGR1, ADAMTS1, LINC00623, FAM171A1, NCAM1, COL9A3, ASCL1, CDC42, PDE4B, BBOX1, BMP7, MT1H, SERPINB5, GPX7, SERPINA5, CXCL1, STC2, MBOAT2, TGFBR3, CLDN10, TNFRSF10B, VIM,
ZNF721, RAB8B, GLOD4, PRKCQ, TARP, ID4, ATP8B4, DKK1, IRX5, ABAT, APOD, NDRG2, RNF125, ALDH1A1, DMAC2L, DDIT3, PIK3R1, RCAN1, EIF5, BIN1, AZIN1, NCALD, SP100, FAR2, SH3BGR,
GLYAT, TSPAN13, TGFA, VCAN, KHDRBS3, ELF1, FAIM2, ITCH, CNTN1, FEZ1, ROPN1B, CHI3L2, YAF2, RELB, LDB3, MUC5AC, CXCL12, PUF60, ATP1A2, PDZK1IP1, PLEKHB1, RAB29, EEF1D, ERP44, MYOM2,
ALAS2, DNAJB9, TIMP1, LAMC2, GLUL, ETNPPL, SORBS2, SCGB1D2, SMPX, ZNF365, SEL1L3, SIRT3, AQP4, TUBB2A, DNAJC1, ELANE, EREG, KLF6, LARP6, ACAT2, NAMPT, RUBCNL, GAP43, PF4

Gene list: VDAC1
voltage-dependent anion channel 1. This gene encodes a voltage-dependent anion channel protein that is a major component of the outer mitochondrial membrane. The encoded protein facilitates the exchange of metabolites and ions across the outer mitochondrial membrane and may regulate mitochondrial functions. This protein also forms channels in the plasma membrane and may be involved in transmembrane electron transport. Alternate splicing results in multiple transcript variants. Multiple pseudogenes of this gene are found on chromosomes 1, 2 3, 6, 9, 12, X and Y.[provided by RefSeq, Sep 2010] (NCBI Entrez Gene Database, 7416)
Link: https://ncbi.nlm.nih.gov/gene/7416
